Organism: Homo sapiens
Source: Enrichr library LINCS L1000 Chem Pert Consensus Sigs
Set type: genes differentially expressed after treatment with a drug or compound
Resource: https://maayanlab.cloud/sigcom-lincs/#/Download

Up-regulated or higher (248):
AASDHPPT ADA ADGRG2 ADIRF AGPAT5 AIMP2 ALCAM ALDH2 AMIGO2 AOPEP AP5M1 AREG ARHGAP29 ARHGEF40 ASS1 ATG3 ATP1A2 ATP8B1 AURKB BAD BGN BIRC2 BLZF1 C1QTNF3 C2CD2
CA2 CALML5 CASP2 CCNB1 CCND3 CCNE2 CCNF CDC20 CDC45 CDC7 CDCA4 CDKN2C CDKN3 CDSN CEMIP CEPT1 CILP CLIC5 CLP1 COL4A3 COL6A1 COMMD8 COMP CPT1A CTSK
CXCL1 CXCL14 CXCL6 CYB5R2 CYBA CYCS CYP2E1 CYP3A5 DDX39A DLD DLGAP5 DMTF1 DOCK9 DSC1 DSG1 DUSP7 ECM1 EEF1A2 EIF5A ELOVL4 EVA1B FA2H FABP5 FAM13B FANCG
FANCI FASTKD3 FBLN2 FBN2 FBXO2 FBXO5 FBXW12 FEN1 FGFR1 FKBP14 FLG FUT1 GAS1 GNLY GOLGA8A GPER1 GPSM2 GPX7 GREM1 GRHPR GRK5 GSPT2 HAL HAUS2 HAUS3
HBB HELLS HNRNPL HOXB2 HOXB6 HOXB7 HOXC6 HSD17B2 HSPA8 HYOU1 IDH3A IFI27 IFRD2 IL11RA IL18 IL1R1 IL36G ISLR JCHAIN KLK10 KLK11 KLK6 L1TD1 LACTB2 LAMP5
LPAR1 LSM5 LTBP3 LYZ MCM7 MFAP2 MFAP4 MGLL MLLT11 MME MMP2 MMP3 MN1 MPC1 MRPL15 MRPS16 MSANTD2 MT1E MT1H MT1HL1 MT1X MT2A MTUS1 MYBL1 MYRF
MZB1 NAT1 NAT2 NDE1 NDUFAF4 NDUFB8 NMU NNMT NOTCH2NLA NPTX2 NPY1R NR2C1 NUP210 NUP85 NUTF2 NVL NXN ORMDL2 PBK PCLAF PCNA PDE10A PIK3C2B PLAAT3 PLEKHM1
PLK1 POLE2 PPIF PPIP5K2 PPP1R14B PRIM1 PRR11 PSMD2 PTGDS PTPRD PTS RAB11FIP2 RAPGEF5 RARRES2 RFC4 RNF115 RNH1 RPL39L RUFY3 RWDD1 SCAF4 SCG5 SDC1 SDF2L1 SDHD
SEMA5A SHB SHCBP1 SLC12A2 SLC20A1 SLC30A1 SLC38A1 SLC75A1 SLCO4A1 SORBS3 SORL1 SPON1 SPON2 SPRR2B STK17A STT3A SUPV3L1 TACC3 TAOK1 TCF7 TENT4A TEX10 TFPI2 THBS2 TIMM9
TIPIN TK1 TM4SF4 TMEM100 TMEM165 TMEM70 TOB1 TOP2A TPBG TXNDC9 UCP2 UGT2B15 UPP1 UROS VPS72 WDR76 ZBTB20 ZKSCAN7 ZNF185 ZNF232 ZNF329 ZNF586 ZNF721

Down-regulated or lower (246):
A2M, ABAT, ACLY, ACTG2, AGR2, AHCYL1, AK4, AKT3, ALDH6A1, ANXA6, AP1S2, ARHGAP26, ARHGEF6, ASAP2, ATF3, ATP2C1, ATP6AP1, AZGP1, BCAS3, BEX1, BTN2A2, BTN3A2, BTN3A3, C3, CAPNS1,
CAPZB, CASC3, CAVIN2, CBS, CCNB1IP1, CD14, CD59, CD74, CD86, CDH1, CDH3, CDK14, CDKN1A, CEACAM1, CEACAM6, CES1, CETN2, CKB, CLCN3, CLEC4A, CLEC7A, CNN1, CNN3, COCH, COG7,
COTL1, CRISP3, CRYM, CSGALNACT1, CTSH, CTSS, CTSZ, CXCL10, CYB561, CYBRD1, CYFIP1, CYP1B1, CYP51A1, DDAH1, DDIT4, DDR1, DEPP1, DHTKD1, DIRAS3, DPM3, DRAM1, DRC9, E2F2, EFNB2, ELOVL5,
ENC1, EPCAM, EPS8, ERBB4, F13A1, FABP7, FAM171A1, FCGBP, FCGR2C, FCN1, FGR, FLNA, FLOT1, FMO2, FOS, FOSB, FOXG1, FUCA1, FXYD3, G6PD, GALNT12, GALNT7, GBP1, GIMAP4, GLUL,
GMPR, GNA13, GPRC5B, GSAP, GSDME, HACD1, HLA-A, HLA-B, HLA-DQA1, HMGCS1, HNMT, HPCAL1, ICAM1, ID4, IDH1, IDO1, IFI16, IFI44L, IFIH1, IL6ST, INSM1, IPCEF1, IQCK, IQGAP2, ITGAM,
ITGB3, ITPR1, IVNS1ABP, KDM3A, KDM5B, KLF2, KRT15, KRT19, KRT5, KRT81, KYNU, LAMC1, LAMP3, LAPTM4B, LCP2, LGALS2, LGMN, LMO4, LPAR6, LRBA, LTA4H, LTF, LYN, MAFF, MAOA,
MAP1B, MARCKS, MCTP1, MEF2C, MGP, MLF1, MMP12, MS4A4A, MS4A6A, MSMB, MSMO1, MYCL, MYH11, MYLK, NDNF, NEU1, NME4, NPC2, NR4A1, NUPR1, OGFRL1, ORAI3, P2RX4, PADI2, PAK1,
PARM1, PBX1, PDGFC, PEA15, PEBP1, PFKL, PGAP3, PGD, PIK3C3, PLBD1, PLEKHB1, PLEKHO1, PLPP3, PNMA1, POFUT2, PPP1R15A, PTGER4, PTN, PXN, RAD23B, RARRES1, RASSF4, RGS1, RHOB, RNASE6,
RNF167, RPS4Y1, SCD, SERPINA3, SERPINB6, SERPINI1, SFRP1, SLA, SLC1A3, SLC27A2, SLC2A3, SLC7A7, SMARCA2, SORBS2, SORD, SORT1, SOX9, SPATS2L, SPINT2, SQLE, SRC, SSX1, STAT1, STK38L, SULT1A1,
SULT1A2, SVIL, TACSTD2, TAL1, TBC1D4, TBC1D9, TGM2, TIMP3, TMEM231, TNFAIP3, TNFSF10, TOX3, TREM1, TRIB2, TRIM24, TSPAN1, TTLL1, UAP1, VSIG4, YME1L1, YWHAH

Gene set: Dipyridamole
